Set: TESK1 knockdown 96h MCF7
Species: Homo sapiens
Database: Enrichr library L1000 Kinase and GPCR Perturbations
Set type: genes differentially expressed after knockdown, knockout, mutation or overexpression of the named gene
Resource: https://clue.io/

Up-regulated or higher (300):
AAGAB, ABHD8, ABRAXAS2, ACBD4, ACKR2, ACR, ACTR6, ADAM17, ADAM3A, ADAMTS2, ADCY8, AFTPH, AGFG2, AKAP3, ALG12, ALPP, ALX3, AMH, APOOL, ARAF, ARFGAP1, ARHGEF4, ARPC1B, ASCC1, ASIC3,
ASTN1, ATG5, ATP6V0A1, ATP6V1D, ATRN, BAZ1B, BBIP1, BPY2, BRAP, BRD7P3, BTBD7, C10orf88, C13ORF41, C22orf46P, C2orf42, C5AR2, C5orf22, CAPN10, CARD9, CCDC93, CD40LG, CDADC1, CDC40, CDH20, CDK5R1,
CDKL2, CDKL3, CEP162, CEP41, CEP97, CERNA1, CIRSR, CLIC2, CLTCL1, CLUL1, CMKLR2, CNNM2, CNOT4, COQ8B, COX16, COX5B, CREBBP, CROCC, CRX, CST8, CTC1, CTIF, CUL2, CYP2A7P1, CYP2U1,
DDO, DHX57, DIS3, DLX4, DMRT1, DNAJC16, DNAJC28, DOCK3, DOP1A, DRC11, DRD1, DSTYK, DUOX1, DYNC1LI2, DYNC2LI1, EDA, EDEM2, EEF2, EIF3E, ELK1, EMILIN2, EPOR, ERP29, EVI5, FBXL18,
FERRY3, FGF18, FGFR3, FIG4, FLT3LG, GAB1, GATB, GFOD3P, GJD2, GOLGA1, GPATCH1, GPATCH3, GPR107, GPR37L1, GPR6, GPX4, GRIP1, GSG1, GSTK1, HACL2, HCG4, HERC2P3, HERC3, HIF1AN, HIF3A,
HNRNPA2B1, HPS1, HPSE2, HSP90AA1, HSPA1L, HTR7, IFNA21, IL1RAPL1, IMPG1, IRF2BP1, IRF3, ITSN2, JOSD1, JPH3, KCNJ10, KCNJ14, KCNJ9, KCNV2, KEAP1, KLHL35, L3MBTL1, LGALS14, LILRA1, LILRP2, LOC100131825,
LOC339290, LOC51145, LOC57399, LPAL2, LY6G6E, MAGEA8, MCF2, MCOLN1, MED14, MED31, MFAP1, MGAT3, MKRN7P, MKS1, MMP24, MORC1, MROH7, MTERF1, MUSK, MYEF2, MYO3A, MZF1, NAA60, NACA4P, NCOR2,
NMNAT2, NPHS1, NPPA, NPY6RP, NR2C2, NR5A1, NSD3, OGFOD2, OR12D2, OR1F2P, OSBPL2, OTOR, PAPOLG, PDSS2, PHF3, PHKG2, PIK3C3, PIK3R4, PLA2R1, PLCL2, PMS2P4, PNPLA4, PPARA, PPIP5K1, PPP4R2,
PRG3, PRKN, PRMT8, PSMC5, RAB40A, RAB7A, RAN, RARB, RARS2, RBM19, RBM48, RCVRN, RGS12, RIMS2, RNF17, RNF40, RNMT, RPL23, RPL23AP53, RPL29, RPL31, RPL35, RPL4, RPS6, RPS8,
RRAD, RRN3, SART1, SBSPON, SEC22B, SERPINB10, SH2B1, SHCBP1L, SIK2, SIRT3, SIRT6, SLC13A1, SLC22A8, SLC24A2, SLC35A5, SLC36A1, SLC38A7, SLC4A1AP, SLC6A20, SLIT3, SNAPC5, SNRNP200, SNRNP27, SNTG2, SNX3,
SP2, SUPT6H, SUPT7L, SYNJ1, SZT2, TACR1, TACR3, TBC1D17, TBP, TCF20, TCL6, TEX11, TEX13A, TFE3, THRA, TK2, TLX1, TMEM127, TMEM40, TMUB2, TNNI3K, TNP2, TNRC6B, TPT1, TREH,
TRPC5, TRPC7, TTC22, TUBGCP4, UBXN1, UCN, VAMP4, VPS11, VPS53, XPNPEP2, ZKSCAN7, ZNF132, ZNF155, ZNF224, ZNF225, ZNF304, ZNF362, ZNF667, ZNF692, ZNF749, ZNF778, ZNF813, ZSCAN5A, ZSWIM8, ZZEF1

Down-regulated or lower (300):
ABI2, ABT1, ACTB, AKT2, ANGPT4, ANKRD36BP2, AOC4P, AP4E1, APEX1, ARL2BP, ARPC5L, ASIC2, ATF7, ATP6V0B, AVPR1B, BAIAP2L2, BCAT2, BMP8A, BRF1, BRME1, C3orf36, CABP5, CAMKK2, CAND1, CATR1,
CBX2, CCDC144A, CCDC82, CCNJ, CCNP, CD24, CDC5L, CDKL5, CELA2B, CELA3A, CELA3B, CFAP46, CFAP74, CHRNA2, CHRNB3, CLPS, CNGB1, CNOT9, CNTN5, CPA1, CPS1-IT1, CXCR1, DCAF17, DDX28, DGCR5,
DGKE, DHX9, DIAPH1, DIO3, DIPK2B, DKFZP434A062, DOT1L, DRICH1, DUS1L, EEF2KMT, ELK4, ELL2, EML2, EPHX3, ETV3, F2RL2, F2RL3, FAM120A, FAM66D, FASLG, FASTKD2, FASTKD4, FBXW10B, FLAD1, FLJ11710,
FLJ20712, FLT1, FLT4, FOXE3, FOXN1, FOXP3, FRMD8, GABRR2, GAN, GART, GCGR, GLI2, GNB3, GP6, GP9, GPATCH4, GPR45, GPR50, GRAP2, GRIN2B, GSK3A, GSTCD, GUCA1B, GUCY2F, H1-5,
H2BC12, H2BC14, H2BC15, H2BC3, H3-4, H3C11, H3C7, H4C13, HARS1, HCN4, HDAC11, HEATR1, HIVEP3, HLA-DOA, HLCS, HOXC5, HSPE1, IFITM3, IGHG1, INPP4A, INSRR, INTS5, IPO9, ITGB3, JAK3,
JPH2, JPT2, KALRN, KCNA10, KIR3DX1, KLHL23, KLK15, KNL1, KRT18, KRT35, KRT36, KRT83, KRT84, KRT85, KRTAP1-3, KRTAP5-8, KRTAP5-9, KSR1, KYAT1, LATS1, LDHA, LIM2, LIMD1, LINC01558, LMAN1,
LOC100131532, LOC100505870, LOC100505960, LOC389906, LOC79015, LYZL6, MAML3, MAPK11, MCM3AP, MECR, METAP1, MLNR, MOGAT2, MRPS2, MTMR8, MTNAP1, MUC8, MYO7B, MYOD1, NAA35, NCR1, NDUFAF5, NECTIN1, NEU3, NFKBIB,
NOP56, NOX3, NPAP1, NR6A1, NRL, NUDT7, NUP188, OCLM, OPRL1, OR10J1, OR11A1, OR2S2, OR3A1, OR7A17, OR7C1, OR7C2, OR7E24, P2RX2, PARD6A, PCDHGB5, PCSK6, PDCD5, PGR, PLEKHG3, PNLIP,
PPFIA3, PPIA, PPP1R3A, PRAMEF10, PRDM11, PRKAA2, PRO2012, PRSS53, PTGDR2, PTGIR, PTMA, PTPRJ, QSER1, RAB40AL, RAB8A, RABL6, RAD23B, RAPGEF1, RAPSN, RASSF1, RASSF8, RBPJL, REG1CP, RFX3, RHO,
RIPPLY3, RPL10, RPS14, RPS25, RPS3A, RUNX2, RXFP3, SAA3P, SCLY, SCNN1G, SH3BGRL3, SLC16A8, SLC19A1, SLC25A30, SLC25A42, SLC30A5, SLC39A9, SLC4A7, SLC5A2, SLC5A7, SLC66A1, SLC7A1, SMAD5-AS1, SMARCC1, SMIM2,
SNX29P2, SP1, SPAM1, SPDEF, SRC, SRPK1, ST20, SYDE1, SYNJ2, SYPL1, TAAR3P, TACR2, TAS2R13, TAS2R3, TAS2R9, TBL1Y, TFAP4, TGIF2, TMPRSS5, TNN, TOMM40, TOP3A, TP53I11, TRIM15, TRMT9B,
TUBA3C, TUFM, UBE2S, UCP1, ULBP1, URB1, USP12, USP22, UTS2, VIPR2, WRNIP1, XKR8, YWHAH-AS1, YY1, YY2, ZBTB33, ZBTB6, ZIM2, ZNF286A, ZNF3, ZNF355P, ZNF41, ZNF480, ZNF639, ZNF771
